Gene list: SA-1938862
Species: Homo sapiens
Database: Enrichr library LINCS L1000 Chem Pert Consensus Sigs
Set type: genes differentially expressed after treatment with a drug or compound
Resource: https://maayanlab.cloud/sigcom-lincs/#/Download

Up-regulated or higher (243):
ABAT ABHD17A ABLIM1 ACADVL ACKR3 ACLY ACSL1 ACSS3 ACTN1 ADA ADM AGT AHSG AKAP1 AKR1B10 AKR1C4 ALB AMBP ANXA6 APOA1 APOA2 APOB APOC3 APOH AQP9
ARG1 AZGP1 BCL2A1 BEX1 BIK C1S C5 CAMK2N1 CAPZA2 CASP2 CCL20 CCND2 CD14 CD99 CDC20 CDH3 CDK5RAP3 CHI3L2 CHMP4A CKS2 CLDN1 CLDN7 CLEC11A CLTB COL1A2
COL5A2 COL6A2 CPB2 CPS1 CRAT CREM CRK CRYBG1 CTNNB1 CTSH CTSK CXCL5 CXCL8 CYBB CYP26B1 CYP2E1 DHCR24 DHCR7 DHRS2 DLD ECHDC2 EIF5A EREG ETFB ETHE1
F12 F5 FADS2 FASN FBXO11 FCN1 FGA FGB FGG FKBP11 FLNB FN1 FST GADD45B GGA3 GLDC GLG1 GLUL GOLGA8A GPRASP1 GRB2 HACD1 HACD3 HDHD5 HELLS
HEPH HILPDA HMG20B HMGCS1 HP HSD11B1 HSD17B6 HSPA2 HTRA1 IGFBP2 IGSF1 IL17RA IL1RN IL32 IMPDH2 INHBB IQGAP2 IRS2 ITIH2 JUP KLK10 KLK11 KLK5 KRT19 KRT23
LAMB2 LCK LCN2 LGALS4 LGMN LLGL2 LOXL2 LRRC37A3 LTBP3 LXN LYST MMD MME MMP11 MMP3 MMP9 MPHOSPH8 MRPL57 MRPS16 MRPS7 MSL1 MSRB2 MYB MYBPC1 MYO6
NAMPT NDN NHERF1 NINJ1 NMD3 NPIPB3 NPRL2 NRCAM NTS NUP58 NUP85 ORM1 OSTF1 PAH PCLAF PDZK1IP1 PEG3 PI3 PIEZO1 PILRB PLA2G2A PLA2G4C PLAAT3 PLCXD1 PLK2
PMP22 PON3 RAB11A RAB25 RAP2A RARRES1 RBP4 RCBTB1 REG3A RGS2 RSRP1 S100A12 S100A14 S100A7 S100A9 S100P SAT1 SCD SCG2 SELENOP SELENOT SERPINA3 SERPINB2 SERPINB9 SERPIND1
SERPINF1 SERPING1 SHTN1 SLC11A2 SLC1A1 SLC2A10 SLC39A14 SLC4A4 SMARCA1 SOD2 SPARCL1 SREBF1 SRSF1 SRSF5 SULT1A1 TAF15 TCL1A TF TFF1 TFF3 TFRC THBS2 TKT TM4SF4 TM4SF5
TMEM135 TNFAIP6 TNNT1 TPBG TPD52 TPM4 TRIM16 TST TTC39A UGT2B15 UGT2B17 VTN WSB1 YME1L1 ZC3H12A ZKSCAN1 ZNF430 ZNF91

Down-regulated or lower (243):
NCOA6 BTBD3 ADIRF ETV5 NID1 PROM1 ANXA1 SERPINE2 HOXD1 GOLM1 S100A2 LGALS3BP GNAI1 PYROXD1 CTSC MTMR2 COL14A1 GABRP GNG11 IDO1 MYH11 AKR1C2 CIT CX3CL1 SFRP1
SFTPB SMYD2 NCALD AKR1C3 ELN AQP3 HOXB7 PDGFRA MNAT1 MECOM ZGPAT ADH1B TBXA2R HOXA11 CH25H ANK3 ADGRF5 SIX1 CKAP4 RBPJ CXCL14 C7 SERTAD2 SERTAD3 TFPI2
PLAT LAPTM4B WFDC2 MN1 ASAH1 DNMBP CD4 SRGN SEMA3C FAM171A1 RAPGEF2 PTHLH IGF1 ALDH3B1 IFI44 ARHGEF40 CETN2 METTL9 RNF167 YTHDF1 AKR1C1 FBLN1 CCN2 ARMCX5 SOD3
CLEC3B LZTFL1 FEZ2 WFDC1 ODC1 LPAR1 SCGB1A1 BICC1 LAMP5 MMADHC USP1 BMPR1A SYNM WFS1 GNAS FAM3C IFIT5 LY6E TACC2 APOD FOLR1 CD8A BTG3 CPB1 EHD3
BCAT1 STC1 IFI44L PENK TGFA TSPAN3 ELF5 MGLL SSPN AQP1 HLA-DPB1 MOXD1 SLC25A36 EYA1 TUBB2B PTGIS PELO PARP2 BPIFA1 VLDLR SUPV3L1 SERPINI1 GRB7 CD70 NEDD9
IFIT1 NTRK2 CAVIN3 ID1 IFIT3 NME7 MX1 FEZ1 LDHB CXXC4 MAN2B1 EGR2 MEIS1 RGS1 UGT8 DLC1 SPAG16 CXCL11 TXNDC9 DCX IFI16 MYCL CYP1B1 ITIH5 KIT
HMOX1 LGR4 TGFBR3 TATDN2 PCOLCE2 MSLN LAP3 MFAP3L SMAD7 HOXB2 OGFRL1 MFF HEY1 ITGBL1 TPPP3 WT1 FRZB SSR2 NDNF MLF1 SLC3A1 RPRD2 TEK IL13RA2 FZD6
EPCAM DENND1B MBNL2 ACAN GLIPR1 ALCAM GPX7 ADO NVL MUC16 PPIE GAPDH CLIC5 SLIT2 LY86 BIRC2 GAD1 LAMB3 GPM6B ZNF232 REEP1 PTN HDAC9 IFI27 COLGALT2
CDCP1 PDGFC PLCB4 GSTP1 TAX1BP1 ZEB2 ANOS1 MMP7 LARP6 GEM DMD CTSW ITGB5 DEGS1 CYP4B1 ANK2 WIF1 CCL5 RTN1 PCLO TJP2 SLC22A4 LYPD1 STARD7 BHLHE41
CLIC2 ID4 LAMC2 HMGN3 DPT GUCY1A1 ARHGEF3 RSAD2 STEAP3 NFATC3 COL4A6 ANO1 PLEKHF1 SFTPA2 CDC42EP3 CD74 PAK6 FAM149A
